# DPYSL2

Organism: Homo sapiens
Source: Harmonizome dataset CM4AI KOLF21J CRISPRi Gene Perturbation Atlas
Set type: gene perturbation
Association: gene-gene perturbation associations by differential expression of gene A following perturbation of gene B
Measurement: gene expression by RNA-seq

dihydropyrimidinase-like 2. This gene encodes a member of the collapsin response mediator protein family. Collapsin response mediator proteins form homo- and hetero-tetramers and facilitate neuron guidance, growth and polarity. The encoded protein promotes microtubule assembly and is required for Sema3A-mediated growth cone collapse, and also plays a role in synaptic signaling through interactions with calcium channels. This gene has been implicated in multiple neurological disorders, and hyperphosphorylation of the encoded protein may play a key role in the development of Alzheimer's disease. Alternatively spliced transcript variants encoding multiple isoforms have been observed for this gene. [provided by RefSeq, Sep 2011] (NCBI Entrez Gene Database, 1808)

Increased expression (248):
DCLK3, COL15A1, SPHKAP, RBM20, CYP2J2, B3GNT9, MFAP4, P2RX2, ZNF575, PLGLB1, SCN10A, LPAR5, PRB3, OR13A1, DDX43, ABTB1, CCL27, TIGD3, MMP12, LOC105378220, AKAP14, ST6GALNAC2, PNMA8B, MMP21, RTP1,
PANO1, TOMM20L, TM4SF20, BLK, ITIH1, SLC25A47, HBA1, P4HB, UNC13C, FBXL8, NANOS3, ARSH, ADRB2, PON1, OIT3, GPR151, SPAG8, HORMAD1, ZNF467, OR2J2, KCNE4, CRX, F2, ZNF556, MLNR,
LBX2, LRRC63, RFX6, OR2AJ1, TDRD6, ACOT12, LRG1, ACY3, OVCH1, ASPA, HLA-DPA1, C19orf67, C11orf86, PRDM16, HBZ, SPMAP1, OR2T8, SLC2A7, RSPH4A, NEURL3, GCSAM, IMPG2, ARL14EPL, GATA3, GATA6,
SDR16C5, DLK1, AANAT, CATSPERH, SPMIP1, PNMA6F, CIMAP1B, SMIM43, DUSP29, SPATA46, INTS15, NKAPD1, VSIR, GBP4, GBP3, PRG4, PCDHGC4, NPIPB8, RS1, DNAI2, KBTBD11, COL19A1, UPK3B, ELF5, CD274,
SOX1, SPOCK2, SLC5A8, SLC5A1, ATP13A5, ACOT1, TAS1R1, SAMD11, SEMA3G, APOBEC4, IL6, DNASE2B, GOLGA6L4, CLIP4, MAGEB1, CFAP99, GGT5, AKR7L, TMEM150B, KLF1, IL21R, WFDC9, HPX, GPR142, GPR150,
C1orf105, KCNF1, CYSLTR1, PTGIR, ANKRD61, OR9Q1, OR6X1, FOXP2, CTSF, SOWAHA, APLNR, DYDC1, CDC20B, CPA3, PAGE4, SLC22A24, P2RX1, CATIP, CRYBA1, NTF4, ZNF596, KLK2, TBX1, PRTN3, CHI3L2,
HMGB4, SLC25A34, EDC4, DRD5, CRHR1, EVPLL, IL40, VWA7, IL19, IL9R, C4B, TRHR, CEACAM20, PLA2G2C, CDC20, PADI1, TGM3, ADRA1B, SYTL4, TUBAL3, ANKRD30A, ANKRD30B, C22orf31, FGF4, FGF9,
ACRBP, RNASE6, C17orf78, NPR3, SIDT1, AMPD1, AOC1, TRPM1, CASQ1, FADS6, SLC7A4, NUTM2D, PDCL2, STMND1, PTGDR, ECM1, PPEF2, GH2, MGP, CD58, ATP5F1B, AIFM3, LMX1B, SHLD3, PGA5,
FAM133B, ADIRF, LRRN4, FRAT1, DNAAF8, METTL8, SERPINI2, ARHGEF15, CFD, FBXO31, LHFPL6, HNRNPC, RPL9, CCNDBP1, LAMP2, SHCBP1L, PHKG2, ARFGAP3, SRRT, HIGD1C, SDS, INMT, LGI4, PITRM1, CDKN3,
MTMR7, ACACA, ETFA, NDC1, TDRP, MTR, CFAP92, PTPRR, DGKH, MLH1, SERHL2, SLC9A9, MTIF2, AKR7A2, CLCN3, MTERF3, NOP2, APOBEC3B, SPICP3, LRRC23, NOP16, ZNF384, COMTD1

Decreased expression (128):
UFSP1, RSPO2, PLEKHN1, TNFSF13B, IL17C, ELMO2, ZNF783, ZWILCH, GUCY2F, BHLHE40, SLC30A7, ADGRE5, SCN2A, CLNK, ETV2, CCNO, DBT, ACAD9, FXYD2, CHTF8, SPDEF, STYXL1, EPHB6, RPH3A, SLC6A3,
TAS2R30, GRAMD4, GRAMD1C, ATRN, RIPOR1, TMEM94, TENT4A, RNF227, PVALEF, SPATA31H1, MLANA, NOXA1, OR2A7, APC2, GAPDHS, CALCR, RERG, MTFMT, CCR9, ARHGAP15, IFT70B, SV2B, PMEPA1, FAT2, PCBP4,
SARM1, CCDC157, F2RL2, MAMDC4, PRKACB, FZD1, KRAS, FUT3, EPN3, LRRC26, CYP4Z1, LRRFIP2, C5AR1, RBIS, EIF4G3, MAST4, HGSNAT, COL5A1, MRPS18B, CENPN, EIF2B2, DNAH14, APCDD1, TMEM87A, NIT2,
MIDN, GPRASP3, ZNF233, HRH3, MPP7, GNA12, SCP2, IFIT5, SHOX, SATB2, CHRNE, PDGFRB, NDST3, FBXO32, MARCKS, ARHGAP29, SULF1, MARCHF7, PEBP1, DNALI1, TXNDC17, PAQR8, PPM1L, WDR5B, RBM45,
GPR157, SNORC, NISCH, FMN1, RNF146, PLAAT1, EXOSC8, BLOC1S1, WDR47, FCHO2, RYK, CNOT1, VASP, ZNF543, RAPGEF6, SDCCAG8, SNRPF, PARP12, C8orf88, KAT7, TRIM4, CNTRL, AKAP1, CREB1, NSD1,
TLE4, FASTKD5, SCAMP1
